# Trovafloxacin-600 mg/kg in CMC-Rat-Liver-3d

Organism: Rattus norvegicus
Source: Enrichr library DrugMatrix
Set type: genes differentially expressed in rat or human cells and tissues after a compound
Resource: https://ntp.niehs.nih.gov/drugmatrix/

Up-regulated or higher (285):
A2m, Abca8a, Abcb11, Acox1, Acox2, Acsl4, Adh1c, Adi1, Adtrp, Agxt2, Ahcy, Akr1c14, Akr1d1, Alcam, Ammecr1l, Ap2m1, Apcs, Apoa5, Arf4, Arl8b, Asgr2, Tat, Atp1b1, Atp5f1c, Atp5mc2,
Atp6ap2, Atp6v1c1, Babam2, Bri3, Bzw1, C13h1orf115, C1qbp, C4bpa, C4bpb, C5l1, C9, C9h2orf69, Ca3, Ccdc47, Cd302, Cd63, Cdh1, Cdip1, Cdk11bl1, Cdo1, Cdv3l1, Cept1, CES5, Cfi, Churc1,
Ciapin1, Cisd1, Cks1b, Cldn3, Clk4, Cltc, Clu, Commd5, Copb2, Cops4, Cox19, Cp, Cpn1, Cpt1a, Crot, Csad, Ctsl, Cxcl1, Cyb5a, Cycs, Cyp2a2, Cyp2c22, Cyp2c6, Cyp2e1, Cyp3a18,
Cyp3a23-3a1, Cyp51, Cyp7a1, Decr1, Degs1, Dhrs1, Dlc1, Dram2, Dsp, Dstn, Dus1l, Ebp, Echs1, Eef1b2, Eif2s1, Eif2s2, Eif3g, Eif4a1, Eif4g2, Eif5, Emc3, Enpp2, Ephx1, Etf1, F10,
F5, Fabp7, Fah, Fetub, Fgb, Fkbp5, Fmo1, Fmo3, Fmo5, G3bp2, Gadd45a, Gc, Gdf15, Glul, Glyatl2, Gnai3, Gne, Gsta2, Gstt3, Haao, Herpud1, Higd2a, Hmgn1, Hnrnpa1, Hnrnpk,
Hp, Hpn, Hprt1, Hsd17b2, Hspa8, Icam1, Isyna1, Itih3, Itih4, Ivns1abp, Jade1, Klf9, Klkb1, Kmo, Lamp2, Lgals8, LOC679725, Lurap1l, Marchf6, Mat1a, Mat2b, Mfsd2a, Mgst1, Minpp1, Mphosph8,
Mrpl43, Mrps35, Msrb1, Mtarc1, Mtarc2, Mtch2, Myadm, Myo1b, Ndufa5, Net1, Nipsnap1, Nipsnap3a, Nob1, Npm1, Nr0b2, Nrbp2, Nsun2, Nudt4, Nupr1, Olig1, Orm1, Osbpl9, Osgin1, Pacc1, Pah,
Papolb, Pbld1, Pcbp1, Pemt, Pigu, Pitpnb, Pkp2, Plg, Pnpla2, Polg2, Ppcs, Ppp1cb, Ppp2ca, Ppp3r1, Prdx1, Prelid1, Prkd3, Proc, Prodh2, Psma1, Psme1, Pttg1ip, Pxmp4, Rab11a, Rab29,
Rad23b, Rbm39, Rcl1, Reln, Retreg1, RGD1561181, RGD1563521, RGD1565889, Rhoa, Rhog, Rmnd5a, Rnase4, Rnps1, Rpl10, Rpl10a, Rpl39, Rpl6, Rps11, Rps3a, Rps6, Rraga, Sc5d, Sccpdh, Scp2, Sdhd,
Sds, Sec11a, Sec23b, Secisbp2l, Sephs2, Serpina10, Serpina11, Serpina3n, Serpina7, Serpind1, Serping1, Sfr1, Slc10a1, Slc27a2, Slc2a2, Slc37a4, Slc38a2, Slc38a3, Slc40a1, Slc6a13, Slco1a1, Slco2b1, Snw1, Snx5, Sorbs1,
Stat3, Stmp1, SULT1C1, Sumo3, Syf2, Sypl1, Tacr1, Tardbp, Tars1, Tcp1, Tm4sf4, Tmed9, Tmem176a, Tnf, Tnfsf12, Tomm22, Tpt1, Trappc1, Trappc13, Uba2, Ube2b, Ufsp2, Ugp2, UGT1A6, Uso1,
Vdac2, Vdac3, Vegfa, Vmp1, Vtn, Wbp2, Wdr12, Zeb1, Zfand6, Zfp598

Down-regulated or lower (315):
Aadac, Aadat, Abat, Abcc6, Acaa1b, Acaa2, Acad8, Acadl, Acadm, Acads, Acadvl, Acat1, Acly, Acp2, Acsl1, Acy1, Adhfe1, Adipor2, Adora3, Auh, Agpat2, Akr7a3, Alas1, Alas2, Aldh3a2,
Amacr, Amfr, Ang, Ankrd13c, Apoa1, Apoa2, Apoc1, Apoe, Araf, Arap1, Arhgef19, Asgr1, Atp5f1a, Atp5mc1, Atp5mc3, Atp5mf, Baat, Banf1, Bckdhb, Bkgd, Bmal1, Bsg, Btbd2, C1qa, Ca5a,
Calm3, Canx, Carhsp1, Cbs, Ccl6, Cd14, Cd1d1, Cdh17, Cdk1, Cebpa, Ces1c, Chka, Chpt1, Chst10, Clpx, Clta, Cmbl, Comt, Cope, Cops9, Cox7a2l, Cox7b, Creld2, Crem, Crym,
Csrp1, Cth, Cxcl12, Cyp2c11, Cyp2f4, Cyp3a9, Cyp4f6, Dab2ip, Dcxr, Ddc, Depp1, Dgat2, Dhrs3, Diaph1, Dmgdh, Dnaaf9, Dnajc3, Dpys, Dusp7, Ebpl, Echdc2, Eef2, Egfr, Ehhadh, Enpep,
Ephx2, Erp29, Esd, Exosc4, Fabp1, Fads1, Fahd2a, Fam162a, Fasn, Fcgrt, Fcna, Fgfr2, Ftcd, Fth1, Furin, G0s2, G6pc1, Gamt, Gbe1, Gck, Gckr, Gclc, Gclm, Gda, Ghdc,
Gjb1, Glod5, Gls2, Gnmt, Grn, Grpel1, Gstm1, Gsta3, Gucy1b2, Hacl1, Hadh, Hao2, Helz2, Hexa, Hibadh, Hikeshi, Hmga2, Hnrnpm, Hsd17b10, HSD3B, Hspa5, Hspe1, Ibsp, Igfbp3, Inhbe, Inmt,
Insig2, Isca2, Jup, Kcna2, Kdelr2, Pnp, Lage3, Lamtor2, Ldha, Ldhal1, Lipc, Lman1, LOC100125365, LOC120101643, LOC685548, Ltbp4, Lypla1, Macrod1, Macroh2a1, Mal2, Manf, Maob, Map2k5, Mbl1, Mdh2,
Mfn2, Mgmt, Mif, Mpc1, Mpnd, Mrpl15, Mrps23, Msmo1, Mst1, Mxd4, Ndufb10, Ndufb5, Ndufb8, Ndufs2, Ndufv2, Nedd8, Ninj1, Nit2, Nlgn2, Nme2, Nomo1, Notch2, Nptxr, Nr1h3, Nr1h4,
Nrep, Nsdhl, Oaf, Oas1k, Oplah, Pabir1, Papss2, Park7, Pccb, Pck1, Pdia3, Pdia4, Pecr, Pex5, Pfdn5, Pgam1, Pgk1, Pgrmc2, Phlda3, Pnrc1, Pon2, Popdc2, Ppa1, Ppp1r3c, Prdx4,
Prodh1, Prph, Psma2, Psmb3, Psmb4, Pts, Pxmp2, R3hdm2, Ran, Ranbp1, Rarres2, Rbp1, Rcbtb2, Rdh7, Retsat, RGD1565157, Rida, Rnaset2, Rnls, Rpl12, Rpl23, Rpl32, Rpl35a, Rps17, Rps19,
Rpsa, Sdhb, Selenof, Selenop, Selenow, Serp1, Serpina3c, Serpina3m, Sert1, Shmt2, Sigmar1, Slc19a2, Slc22a1, Slc25a30, Slc39a4, Slc46a1, Slpi, Smad5, Smim14, Sod1, Sod2, Sparc, Spp2, Src, Srd5a1,
Ssna1, Stac3, Stard10, Stmn1, Stt3b, Suclg1, Sult1a1, Sult1e1, Sult2a1, Tbca, Tfrc, Timm10, Timm8a1, Tmbim6, Tmed7, Tmem150a, Tmem205, Tmem256, Tmem50a, Tmpo, Tmt1a, Trak1, Tsc22d1, Tsc22d3, Tsku,
Tspan31, Txn1, Txndc15, Ugt2b15, Uqcrh, Vapb, Vkorc1, Vps51, Wfdc2, Xpc, Xylb, Ybx3, Zfp36l1, Znrf1
